Organism: Homo sapiens
Source: Harmonizome dataset Tahoe Therapeutics Tahoe 100M Perturbation Atlas
Set type: drug perturbation
Association: gene-drug perturbation associations by differential expression of gene following drug perturbation
Measurement: gene expression by RNA-seq

Increased expression (100):
- HSP90AB1 (heat shock protein 90 alpha family class B member 1)
- VMP1 (vacuole membrane protein 1)
- TMEM41B (transmembrane protein 41B)
- PDE4D (phosphodiesterase 4D)
- SEMA3A (semaphorin 3A)
- MMP12 (matrix metallopeptidase 12)
- HSP90AA1 (heat shock protein 90 alpha family class A member 1)
- JMJD1C (jumonji domain containing 1C)
- HSP90B1 (heat shock protein 90 beta family member 1)
- AKAP12 (A-kinase anchoring protein 12)
- DCBLD2 (discoidin, CUB and LCCL domain containing 2)
- RPS12 (ribosomal protein S12)
- MKI67 (marker of proliferation Ki-67)
- HMGA2 (high mobility group AT-hook 2)
- NFAT5 (nuclear factor of activated T cells 5)
- STARD4 (StAR related lipid transfer domain containing 4)
- YAP1 (Yes1 associated transcriptional regulator)
- NPM1 (nucleophosmin 1)
- ZSWIM6 (zinc finger SWIM-type containing 6)
- SEMA3C (semaphorin 3C)
- RTN4 (reticulon 4)
- HNRNPU (heterogeneous nuclear ribonucleoprotein U)
- KTN1 (kinectin 1)
- ERC1 (ELKS/RAB6-interacting/CAST family member 1)
- PITPNC1 (phosphatidylinositol transfer protein cytoplasmic 1)
- CTNNA1 (catenin alpha 1)
- SLC2A3 (solute carrier family 2 member 3)
- ZNF638 (zinc finger protein 638)
- RPS2 (ribosomal protein S2)
- HSPD1 (heat shock protein family D (Hsp60) member 1)
- TPM3 (tropomyosin 3)
- OSBPL8 (oxysterol binding protein like 8)
- FBXO11 (F-box protein 11)
- NAP1L1 (nucleosome assembly protein 1 like 1)
- NIPBL (NIPBL cohesin loading factor)
- SPATS2 (spermatogenesis associated serine rich 2)
- IPO7 (importin 7)
- KIF5B (kinesin family member 5B)
- AREG (amphiregulin)
- TPR (translocated promoter region, nuclear basket protein)
- BPTF (bromodomain PHD finger transcription factor)
- EIF3A (eukaryotic translation initiation factor 3 subunit A)
- RPS6 (ribosomal protein S6)
- SYNE2 (spectrin repeat containing nuclear envelope protein 2)
- CEP350 (centrosomal protein 350)
- ANKRD12 (ankyrin repeat domain 12)
- YBX3 (Y-box binding protein 3)
- GOLGA4 (golgin A4)
- DHX36 (DEAH-box helicase 36)
- EIF4B (eukaryotic translation initiation factor 4B)
- WWOX (WW domain containing oxidoreductase)
- PRKCI (protein kinase C iota)
- PDE4B (phosphodiesterase 4B)
- RPS7 (ribosomal protein S7)
- CSNK1A1 (casein kinase 1 alpha 1)
- VIM (vimentin)
- TAOK1 (TAO kinase 1)
- ZEB1 (zinc finger E-box binding homeobox 1)
- ITGA2 (integrin subunit alpha 2)
- ITGB1 (integrin subunit beta 1)
- PDGFC (platelet derived growth factor C)
- SMC4 (structural maintenance of chromosomes 4)
- ENO1 (enolase 1)
- RCOR1 (REST corepressor 1)
- CALM2 (calmodulin 2)
- TMCC1 (transmembrane and coiled-coil domain family 1)
- PCM1 (pericentriolar material 1)
- BNIP3 (BCL2 interacting protein 3)
- EIF1 (eukaryotic translation initiation factor 1)
- ROCK2 (Rho associated coiled-coil containing protein kinase 2)
- CCDC88A (coiled-coil and HOOK domain protein 88A)
- SETD5 (SET domain containing 5)
- AKAP9 (A-kinase anchoring protein 9)
- RRM2 (ribonucleotide reductase regulatory subunit M2)
- ANKRD17 (ankyrin repeat domain 17)
- ERBIN (erbb2 interacting protein)
- GOLGB1 (golgin B1)
- PHACTR4 (phosphatase and actin regulator 4)
- EDARADD (EDAR associated via death domain)
- TOP2A (DNA topoisomerase II alpha)
- USP34 (ubiquitin specific peptidase 34)
- H1-2 (H1.2 linker histone, cluster member)
- NFE2L2 (NFE2 like bZIP transcription factor 2)
- TLK1 (tousled like kinase 1)
- DSPP (dentin sialophosphoprotein)
- H1-4 (H1.4 linker histone, cluster member)
- BRD2 (bromodomain containing 2)
- MBNL1 (muscleblind like splicing regulator 1)
- STAT3 (signal transducer and activator of transcription 3)
- RPS8 (ribosomal protein S8)
- ASPH (aspartate beta-hydroxylase)
- TPI1 (triosephosphate isomerase 1)
- DLGAP1 (DLG associated protein 1)
- USP9X (ubiquitin specific peptidase 9 X-linked)
- PTP4A2 (protein tyrosine phosphatase 4A2)
- ADIPOR2 (adiponectin receptor 2)
- PPP1R12A (protein phosphatase 1 regulatory subunit 12A)
- ASH1L (ASH1 like histone lysine methyltransferase)
- MARCHF4 (membrane associated ring-CH-type finger 4)
- ARIH1 (ariadne RBR E3 ubiquitin protein ligase 1)

Decreased expression (100):
- TMSB10 (thymosin beta 10)
- ATP5F1B (ATP synthase F1 subunit beta)
- SLC38A2 (solute carrier family 38 member 2)
- EEF2 (eukaryotic translation elongation factor 2)
- NLGN1 (neuroligin 1)
- RPL35A (ribosomal protein L35a)
- HMGA1 (high mobility group AT-hook 1)
- ERBB4 (erb-b2 receptor tyrosine kinase 4)
- PCDH7 (protocadherin 7)
- ROBO2 (roundabout guidance receptor 2)
- MYL12B (myosin light chain 12B)
- DKK1 (dickkopf Wnt signaling pathway inhibitor 1)
- CELF2 (CUGBP Elav-like family member 2)
- PFN1 (profilin 1)
- KRR1 (KRR1 small subunit processome component)
- CCT4 (chaperonin containing TCP1 subunit 4)
- ADGRG6 (adhesion G protein-coupled receptor G6)
- DPYD (dihydropyrimidine dehydrogenase)
- PTMA (prothymosin alpha)
- RPS24 (ribosomal protein S24)
- CBX3 (chromobox 3)
- CLDN1 (claudin 1)
- PTMS (parathymosin)
- EIF4A2 (eukaryotic translation initiation factor 4A2)
- HLA-A (major histocompatibility complex, class I, A)
- HNRNPH1 (heterogeneous nuclear ribonucleoprotein H1)
- PABPC1 (poly(A) binding protein cytoplasmic 1)
- MDM2 (MDM2 proto-oncogene)
- LOC112694756 (uncharaterized LOC112694756)
- POTEF (POTE ankyrin domain family member F)
- EIF4A1 (eukaryotic translation initiation factor 4A1)
- CMIP (c-Maf inducing protein)
- CMSS1 (cms1 ribosomal small subunit homolog)
- ACTG1 (actin gamma 1)
- TMEM123 (transmembrane protein 123)
- RPLP0 (ribosomal protein lateral stalk subunit P0)
- HNRNPA2B1 (heterogeneous nuclear ribonucleoprotein A2/B1)
- SPDYA (speedy/RINGO cell cycle regulator family member A)
- PPP6R3 (protein phosphatase 6 regulatory subunit 3)
- TBL1XR1 (TBL1X/Y related 1)
- TUBA1B (tubulin alpha 1b)
- MTCL1 (microtubule crosslinking factor 1)
- FLNA (filamin A)
- S100A6 (S100 calcium binding protein A6)
- PPDPF (pancreatic progenitor cell differentiation and proliferation factor)
- RASAL2 (RAS protein activator like 2)
- ZBTB20 (zinc finger and BTB domain containing 20)
- RPS19 (ribosomal protein S19)
- KLHL24 (kelch like family member 24)
- TGM2 (transglutaminase 2)
- SYT1 (synaptotagmin 1)
- SDHA (succinate dehydrogenase complex flavoprotein subunit A)
- MARCHF6 (membrane associated ring-CH-type finger 6)
- DLC1 (DLC1 Rho GTPase activating protein)
- FSTL5 (follistatin like 5)
- H1-0 (H1.0 linker histone)
- TENM3 (teneurin transmembrane protein 3)
- LMO7 (LIM domain 7)
- ICAM1 (intercellular adhesion molecule 1)
- PHLDA1 (pleckstrin homology like domain family A member 1)
- SERBP1 (SERPINE1 mRNA binding protein 1)
- THSD7A (thrombospondin type 1 domain containing 7A)
- TENT4A (terminal nucleotidyltransferase 4A)
- RPS16 (ribosomal protein S16)
- UBE2E2 (ubiquitin conjugating enzyme E2 E2)
- RNF216 (ring finger protein 216)
- SRGAP1 (SLIT-ROBO Rho GTPase activating protein 1)
- FKBP10 (FKBP prolyl isomerase 10)
- RPS9 (ribosomal protein S9)
- DDX5 (DEAD-box helicase 5)
- RPS21 (ribosomal protein S21)
- PKM (pyruvate kinase M1/2)
- ZNF207 (zinc finger protein 207)
- NR5A2 (nuclear receptor subfamily 5 group A member 2)
- PCNP (PEST proteolytic signal containing nuclear protein)
- TIGAR (TP53 induced glycolysis regulatory phosphatase)
- GART (phosphoribosylglycinamide formyltransferase, phosphoribosylglycinamide synthetase, phosphoribosylaminoimidazole synthetase)
- KSR2 (kinase suppressor of ras 2)
- GARS1 (glycyl-tRNA synthetase 1)
- CAP1 (cyclase associated actin cytoskeleton regulatory protein 1)
- RPL32 (ribosomal protein L32)
- RPL19 (ribosomal protein L19)
- SLC25A6 (solute carrier family 25 member 6)
- CNOT2 (CCR4-NOT transcription complex subunit 2)
- BSG (basigin (Ok blood group))
- BCHE (butyrylcholinesterase)
- AHNAK (AHNAK nucleoprotein)
- HDLBP (high density lipoprotein binding protein)
- RHBDD1 (rhomboid domain containing 1)
- SRSF1 (serine and arginine rich splicing factor 1)
- SEC61A1 (SEC61 translocon subunit alpha 1)
- HNRNPK (heterogeneous nuclear ribonucleoprotein K)
- TM4SF1 (transmembrane 4 L six family member 1)
- NDUFV2 (NADH:ubiquinone oxidoreductase core subunit V2)
- GASK1B (golgi associated kinase 1B)
- HSPB1 (heat shock protein family B (small) member 1)
- ANKRD28 (ankyrin repeat domain 28)
- AFF4 (ALF transcription elongation factor 4)
- TRIP13 (thyroid hormone receptor interactor 13)
- NCAM2 (neural cell adhesion molecule 2)

Set: Azithromycin (hydrate)_A-427
Azithromycin (hydrate) perturbation in A-427 cell line (Tahoe Therapeutics)
